Set: Bendamustine_NCI-H23
Species: Homo sapiens
Database: Harmonizome dataset Tahoe Therapeutics Tahoe 100M Perturbation Atlas
Description: Bendamustine perturbation in NCI-H23 cell line (Tahoe Therapeutics)
Set type: drug perturbation
Association: gene-drug perturbation associations by differential expression of gene following drug perturbation
Measurement: gene expression by RNA-seq

Increased expression (100):
- HSP90AB1 (heat shock protein 90 alpha family class B member 1)
- AKAP12 (A-kinase anchoring protein 12)
- ERRFI1 (ERBB receptor feedback inhibitor 1)
- HSPA5 (heat shock protein family A (Hsp70) member 5)
- POTEF (POTE ankyrin domain family member F)
- NPM1 (nucleophosmin 1)
- TOP2A (DNA topoisomerase II alpha)
- PRKDC (protein kinase, DNA-activated, catalytic subunit)
- KRT18 (keratin 18)
- EEF1A1 (eukaryotic translation elongation factor 1 alpha 1)
- CSDE1 (cold shock domain containing E1)
- TPX2 (TPX2 microtubule nucleation factor)
- CHD4 (chromodomain helicase DNA binding protein 4)
- MYH9 (myosin heavy chain 9)
- ENO1 (enolase 1)
- ITPR2 (inositol 1,4,5-trisphosphate receptor type 2)
- CENPF (centromere protein F)
- HSP90AA1 (heat shock protein 90 alpha family class A member 1)
- YWHAE (tyrosine 3-monooxygenase/tryptophan 5-monooxygenase activation protein epsilon)
- SFTPA2 (surfactant protein A2)
- HSPA8 (heat shock protein family A (Hsp70) member 8)
- SERINC1 (serine incorporator 1)
- PCBP2 (poly(rC) binding protein 2)
- KDM3A (lysine demethylase 3A)
- PGK1 (phosphoglycerate kinase 1)
- ASAP1 (ArfGAP with SH3 domain, ankyrin repeat and PH domain 1)
- MACF1 (microtubule actin crosslinking factor 1)
- ICAM1 (intercellular adhesion molecule 1)
- PRELID2 (PRELI domain containing 2)
- HNRNPU (heterogeneous nuclear ribonucleoprotein U)
- PTPN11 (protein tyrosine phosphatase non-receptor type 11)
- DDX39B (DExD-box helicase 39B)
- SPTBN1 (spectrin beta, non-erythrocytic 1)
- BZW1 (basic leucine zipper and W2 domains 1)
- CTTN (cortactin)
- STAT1 (signal transducer and activator of transcription 1)
- KIF5B (kinesin family member 5B)
- ANP32E (acidic nuclear phosphoprotein 32 family member E)
- LRPPRC (leucine rich pentatricopeptide repeat containing)
- HDGF (heparin binding growth factor)
- MKI67 (marker of proliferation Ki-67)
- SET (SET nuclear proto-oncogene)
- TOP2B (DNA topoisomerase II beta)
- ARL6IP1 (ARL6 interacting reticulophagy regulator 1)
- SNRNP200 (small nuclear ribonucleoprotein U5 subunit 200)
- CALM2 (calmodulin 2)
- POLR2B (RNA polymerase II subunit B)
- YWHAG (tyrosine 3-monooxygenase/tryptophan 5-monooxygenase activation protein gamma)
- PTGES3 (prostaglandin E synthase 3)
- PHF20 (PHD finger protein 20)
- MYL12A (myosin light chain 12A)
- ECT2 (epithelial cell transforming 2)
- RPS7 (ribosomal protein S7)
- CKAP5 (cytoskeleton associated protein 5)
- FNDC3B (fibronectin type III domain containing 3B)
- LDHA (lactate dehydrogenase A)
- RYR3 (ryanodine receptor 3)
- EFR3A (EFR3 homolog A)
- CNBP (CCHC-type zinc finger nucleic acid binding protein)
- RPL3 (ribosomal protein L3)
- GNAI3 (G protein subunit alpha i3)
- DLGAP5 (DLG associated protein 5)
- KRT8 (keratin 8)
- YWHAZ (tyrosine 3-monooxygenase/tryptophan 5-monooxygenase activation protein zeta)
- CAP1 (cyclase associated actin cytoskeleton regulatory protein 1)
- TARDBP (TAR DNA binding protein)
- TPM3 (tropomyosin 3)
- RAB14 (RAB14, member RAS oncogene family)
- PYGL (glycogen phosphorylase L)
- ITSN1 (intersectin 1)
- KIF23 (kinesin family member 23)
- ANP32A (acidic nuclear phosphoprotein 32 family member A)
- ZYX (zyxin)
- SYNCRIP (synaptotagmin binding cytoplasmic RNA interacting protein)
- GNL3 (G protein nucleolar 3)
- PPM1A (protein phosphatase, Mg2+/Mn2+ dependent 1A)
- MKRN1 (makorin ring finger protein 1)
- FMN1 (formin 1)
- KIF18A (kinesin family member 18A)
- HNRNPA1 (heterogeneous nuclear ribonucleoprotein A1)
- GFPT1 (glutamine--fructose-6-phosphate transaminase 1)
- HNRNPM (heterogeneous nuclear ribonucleoprotein M)
- PTK2 (protein tyrosine kinase 2)
- YWHAB (tyrosine 3-monooxygenase/tryptophan 5-monooxygenase activation protein beta)
- EIF2AK2 (eukaryotic translation initiation factor 2 alpha kinase 2)
- ZBTB1 (zinc finger and BTB domain containing 1)
- NCAPH (non-SMC condensin I complex subunit H)
- SERBP1 (SERPINE1 mRNA binding protein 1)
- SERINC3 (serine incorporator 3)
- UBA2 (ubiquitin like modifier activating enzyme 2)
- RRM2 (ribonucleotide reductase regulatory subunit M2)
- DSPP (dentin sialophosphoprotein)
- ABCF1 (ATP binding cassette subfamily F member 1)
- KCNMA1 (potassium calcium-activated channel subfamily M alpha 1)
- EML4 (EMAP like 4)
- KIRREL1 (kirre like nephrin family adhesion molecule 1)
- DDX6 (DEAD-box helicase 6)
- CXADR (CXADR cell adhesion molecule)
- PFKP (phosphofructokinase, platelet)
- AURKA (aurora kinase A)

Decreased expression (100):
- GAPDH (glyceraldehyde-3-phosphate dehydrogenase)
- EGR1 (early growth response 1)
- TMSB10 (thymosin beta 10)
- TFPI2 (tissue factor pathway inhibitor 2)
- YBX3 (Y-box binding protein 3)
- POLR2A (RNA polymerase II subunit A)
- HERC4 (HECT and RLD domain containing E3 ubiquitin protein ligase 4)
- EEF2 (eukaryotic translation elongation factor 2)
- RPS8 (ribosomal protein S8)
- PHLDA1 (pleckstrin homology like domain family A member 1)
- RAD51B (RAD51 paralog B)
- RPL35A (ribosomal protein L35a)
- TMEM165 (transmembrane protein 165)
- PABPC1 (poly(A) binding protein cytoplasmic 1)
- PFN1 (profilin 1)
- ZCCHC7 (zinc finger CCHC-type containing 7)
- SPRED2 (sprouty related EVH1 domain containing 2)
- RAB7A (RAB7A, member RAS oncogene family)
- MDGA2 (MAM domain containing glycosylphosphatidylinositol anchor 2)
- CCNL1 (cyclin L1)
- RBM25 (RNA binding motif protein 25)
- PDE4D (phosphodiesterase 4D)
- COG5 (component of oligomeric golgi complex 5)
- KTN1 (kinectin 1)
- RPL34 (ribosomal protein L34)
- NABP1 (nucleic acid binding protein 1)
- SMC4 (structural maintenance of chromosomes 4)
- RPS19 (ribosomal protein S19)
- RPLP2 (ribosomal protein lateral stalk subunit P2)
- ANKRD11 (ankyrin repeat domain 11)
- NIPBL (NIPBL cohesin loading factor)
- RPLP1 (ribosomal protein lateral stalk subunit P1)
- WNK1 (WNK lysine deficient protein kinase 1)
- KPNA4 (karyopherin subunit alpha 4)
- SLC38A2 (solute carrier family 38 member 2)
- PRKCE (protein kinase C epsilon)
- AKAP9 (A-kinase anchoring protein 9)
- WASF2 (WASP family member 2)
- VMP1 (vacuole membrane protein 1)
- TEAD1 (TEA domain transcription factor 1)
- SYNE2 (spectrin repeat containing nuclear envelope protein 2)
- BRD2 (bromodomain containing 2)
- RPS21 (ribosomal protein S21)
- JMJD1C (jumonji domain containing 1C)
- ATP1B3 (ATPase Na+/K+ transporting subunit beta 3)
- TAS2R14 (taste 2 receptor member 14)
- CAMKMT (calmodulin-lysine N-methyltransferase)
- P4HB (prolyl 4-hydroxylase subunit beta)
- MT2A (metallothionein 2A)
- RTN4 (reticulon 4)
- SLC2A3 (solute carrier family 2 member 3)
- SBF2 (SET binding factor 2)
- CSNK1A1 (casein kinase 1 alpha 1)
- FHL2 (four and a half LIM domains 2)
- IMMP2L (inner mitochondrial membrane peptidase subunit 2)
- RPL37A (ribosomal protein L37a)
- RPS6 (ribosomal protein S6)
- MON2 (MON2 regulator of endosome-to-Golgi trafficking)
- PIBF1 (progesterone immunomodulatory binding factor 1)
- HLA-B (major histocompatibility complex, class I, B)
- ARID2 (AT-rich interaction domain 2)
- ELL2 (elongation factor for RNA polymerase II 2)
- TSC22D2 (TSC22 domain family member 2)
- RPL37 (ribosomal protein L37)
- LUC7L3 (LUC7 like 3 pre-mRNA splicing factor)
- OSMR (oncostatin M receptor)
- PCLO (piccolo presynaptic cytomatrix protein)
- EIF1 (eukaryotic translation initiation factor 1)
- BPTF (bromodomain PHD finger transcription factor)
- MAP3K14 (mitogen-activated protein kinase kinase kinase 14)
- ATXN2 (ataxin 2)
- WDR70 (WD repeat domain 70)
- ARPC2 (actin related protein 2/3 complex subunit 2)
- KMT2D (lysine methyltransferase 2D)
- ZSWIM6 (zinc finger SWIM-type containing 6)
- TPM2 (tropomyosin 2)
- EIF5B (eukaryotic translation initiation factor 5B)
- FAF1 (Fas associated factor 1)
- ATRX (ATRX chromatin remodeler)
- RPS10 (ribosomal protein S10)
- RPS3 (ribosomal protein S3)
- HMGA1 (high mobility group AT-hook 1)
- RICTOR (RPTOR independent companion of MTOR complex 2)
- TUT4 (terminal uridylyl transferase 4)
- BSG (basigin (Ok blood group))
- ATP11A (ATPase phospholipid transporting 11A)
- RPL9 (ribosomal protein L9)
- RPL26 (ribosomal protein L26)
- GPHN (gephyrin)
- BRD4 (bromodomain containing 4)
- NR4A2 (nuclear receptor subfamily 4 group A member 2)
- SCD (stearoyl-CoA desaturase)
- RPL17-C18orf32 (RPL17-C18orf32 readthrough)
- USP36 (ubiquitin specific peptidase 36)
- RPL13A (ribosomal protein L13a)
- RPL5 (ribosomal protein L5)
- PER1 (period circadian regulator 1)
- DDX17 (DEAD-box helicase 17)
- TRPC4AP (transient receptor potential cation channel subfamily C member 4 associated protein)
- IFI6 (interferon alpha inducible protein 6)
